Compound: CP-863187
Species: Homo sapiens
Database: DSigDB
Evidence: expression signature from Connectivity Map microarrays

Down in MCF7 cells (5):
AP1S1, H1-3, PFDN6, RPL14, RPL37A

Down in PC3 cells (50):
- ACTB (actin beta)
- AIDA (axin interactor, dorsalization associated)
- ARFGEF1 (ARF guanine nucleotide exchange factor 1)
- ATP6V1A (ATPase H+ transporting V1 subunit A)
- CALU (calumenin)
- CLDND1 (claudin domain containing 1)
- CRK (CRK proto-oncogene, adaptor protein)
- CSNK1A1 (casein kinase 1 alpha 1)
- DDX3X (DEAD-box helicase 3 X-linked)
- DIMT1 (DIM1 rRNA methyltransferase and ribosome maturation factor)
- DNAJB6 (DnaJ heat shock protein family (Hsp40) member B6)
- ENO1 (enolase 1)
- EPB41L3 (erythrocyte membrane protein band 4.1 like 3)
- F2RL1 (F2R like trypsin receptor 1)
- FH (fumarate hydratase)
- FZD6 (frizzled class receptor 6)
- FZD8 (frizzled class receptor 8)
- GDE1 (glycerophosphodiester phosphodiesterase 1)
- GDI2 (GDP dissociation inhibitor 2)
- HSPE1-MOB4 (HSPE1-MOB4 readthrough)
- IGFBP3 (insulin like growth factor binding protein 3)
- ITGA6 (integrin subunit alpha 6)
- MAP3K7 (mitogen-activated protein kinase kinase kinase 7)
- MED21 (mediator complex subunit 21)
- MOB4 (MOB family member 4, phocein)
- NMD3 (NMD3 ribosome export adaptor)
- OAS3 (2'-5'-oligoadenylate synthetase 3)
- PEG10 (paternally expressed 10)
- PRKAR1A (protein kinase cAMP-dependent type I regulatory subunit alpha)
- PRKDC (protein kinase, DNA-activated, catalytic subunit)
- PRNP (prion protein (Kanno blood group))
- PSEN1 (presenilin 1)
- PTK2 (protein tyrosine kinase 2)
- PTPN12 (protein tyrosine phosphatase non-receptor type 12)
- PXN (paxillin)
- RAB1A (RAB1A, member RAS oncogene family)
- RANBP9 (RAN binding protein 9)
- RIOK3 (RIO kinase 3)
- RRM1 (ribonucleotide reductase catalytic subunit M1)
- SDHC (succinate dehydrogenase complex subunit C)
- SELENOT (selenoprotein T)
- TCF7L2 (transcription factor 7 like 2)
- THBS1 (thrombospondin 1)
- TMED2 (transmembrane p24 trafficking protein 2)
- TMEM135 (transmembrane protein 135)
- TMEM230 (transmembrane protein 230)
- UBA6 (ubiquitin like modifier activating enzyme 6)
- WASHC4 (WASH complex subunit 4)
- YWHAE (tyrosine 3-monooxygenase/tryptophan 5-monooxygenase activation protein epsilon)
- YWHAZ (tyrosine 3-monooxygenase/tryptophan 5-monooxygenase activation protein zeta)
